# BRD-K82731415_-666_A549_24.0_h_10.0_um

Organism: Homo sapiens
Source: Harmonizome dataset LINCS L1000 CMAP Signatures of Differentially Expressed Genes for Small Molecules
Set type: small molecule perturbation
Association: gene-small molecule associations by differential expression of gene following small molecule perturbation
Measurement: gene expression by L1000 assay

Increased expression (65):
1060P11.3, ANPEP, APOB, ARID5B, BEX4, BTN3A2, C3, CALR, CAV1, CAV2, CCL18, CD9, CDKN2C, CLIC5, CPB1, CPM, CTSS, DHRS7, DLK1, FGFR2, FGL2, FMO3, GABRE, GABRP, GLUL,
GPNMB, GRIA2, GSDMB, H1-2, HLA-DQA1, HOXB2, HOXB6, IFI16, IGFBP2, IPO13, IQGAP1, LEF1, LY75, MEIS1, MYBL1, NDRG2, NMU, NPY1R, PIK3R1, PRAME, RAPGEF5, RARRES1, RND3, RTN1, SERPINA5,
SERPING1, SORBS2, ST6GALNAC5, TLR4, TMEM158, TNFSF10, TRIB2, TRIM2, TUSC3, TXNL4B, VNN1, VTCN1, WNT5A, WT1, XAF1

Decreased expression (43):
- CORO1A (coronin 1A)
- IMPA2 (inositol monophosphatase 2)
- DNAJB6 (DnaJ heat shock protein family (Hsp40) member B6)
- JPT1 (Jupiter microtubule associated homolog 1)
- TSPAN3 (tetraspanin 3)
- FBN2 (fibrillin 2)
- KCNJ15 (potassium inwardly rectifying channel subfamily J member 15)
- ID4 (inhibitor of DNA binding 4)
- SLC4A4 (solute carrier family 4 member 4)
- COCH (cochlin)
- LXN (latexin)
- SPINK1 (serine peptidase inhibitor Kazal type 1)
- CRLF1 (cytokine receptor like factor 1)
- EIF5A (eukaryotic translation initiation factor 5A)
- CDC42 (cell division cycle 42)
- PITPNC1 (phosphatidylinositol transfer protein cytoplasmic 1)
- MAP7 (microtubule associated protein 7)
- FABP5 (fatty acid binding protein 5)
- SCRG1 (stimulator of chondrogenesis 1)
- CLIC4 (CLIC family member 4)
- YWHAE (tyrosine 3-monooxygenase/tryptophan 5-monooxygenase activation protein epsilon)
- ALDOA (aldolase, fructose-bisphosphate A)
- SOX9 (SRY-box transcription factor 9)
- AGR2 (anterior gradient 2, protein disulphide isomerase family member)
- MAT2A (methionine adenosyltransferase 2A)
- THBS4 (thrombospondin 4)
- MTCL1 (microtubule crosslinking factor 1)
- CEACAM5 (CEA cell adhesion molecule 5)
- HILPDA (hypoxia inducible lipid droplet associated)
- ELF3 (E74 like ETS transcription factor 3)
- TESC (tescalcin)
- HES1 (hes family bHLH transcription factor 1)
- COMP (cartilage oligomeric matrix protein)
- CD24 (CD24 molecule)
- GOLGA8H (golgin A8 family member H)
- S100P (S100 calcium binding protein P)
- PCOLCE2 (procollagen C-endopeptidase enhancer 2)
- CRIP1 (cysteine rich protein 1)
- PLA2G4A (phospholipase A2 group IVA)
- TLCD3A (TLC domain containing 3A)
- ATP1A2 (ATPase Na+/K+ transporting subunit alpha 2)
- UCHL1 (ubiquitin C-terminal hydrolase L1)
- VCAN (versican)
